Organism: Homo sapiens
Source: Enrichr library RummaGEO DrugPerturbations 2025
Set type: genes differentially expressed after treatment with a drug or compound
Resource: https://rummageo.com/

Up-regulated or higher (17):
BCL2L11 CEP112 CTXN3 CXCR4 CYTIP EXPH5 FBXO30 IL13RA1 LONP1 MARCHF1 OXTR PCDH9 PTGER4 RASSF6 SLC34A3 TMEM100 ZNF492

Down-regulated or lower (15):
- FCRLA (Fc receptor like A)
- TMX2 (thioredoxin related transmembrane protein 2)
- DDX24 (DEAD-box helicase 24)
- PCDHA6 (protocadherin alpha 6)
- PNPT1 (polyribonucleotide nucleotidyltransferase 1)
- TRIM38 (tripartite motif containing 38)
- PARPBP (PARP1 binding protein)
- YWHAG (tyrosine 3-monooxygenase/tryptophan 5-monooxygenase activation protein gamma)
- NCR2 (natural cytotoxicity triggering receptor 2)
- ANXA6 (annexin A6)
- AK4 (adenylate kinase 4)
- ISG20L2 (interferon stimulated exonuclease gene 20 like 2)
- MLLT11 (MLLT11 transcription factor 7 cofactor)
- SLC7A8 (solute carrier family 7 member 8)
- GRPEL1 (GrpE like 1, mitochondrial)

Gene set: GSE211829 9 V 8 TAFASITAMAB HUMAN
Study: GSE211829
